CPC006 MCF7 24H-gant 58-10.0
Homo sapiens, Enrichr library LINCS L1000 Chem Pert

Set type: genes differentially expressed after treatment with a drug or compound
Resource: https://clue.io/

Up-regulated or higher (12):
ACSBG1 AGL AICDA APMAP CCZ1 CD40 GRM1 HK1 HLA-DRA OGFRL1 TWF2 USP14

Down-regulated or lower (11):
- ANKRA2 (ankyrin repeat family A member 2)
- APBA1 (amyloid beta precursor protein binding family A member 1)
- APOE (apolipoprotein E)
- BABAM2 (BRISC and BRCA1 A complex member 2)
- BBS7 (Bardet-Biedl syndrome 7)
- CLCNKB (chloride voltage-gated channel Kb)
- CPNE3 (copine 3)
- DNAJA2 (DnaJ heat shock protein family (Hsp40) member A2)
- HTR3A (5-hydroxytryptamine receptor 3A)
- TRMT5 (tRNA methyltransferase 5)
- WIPF2 (WAS/WASL interacting protein family member 2)
